Ranolazine_NCI-H661
Homo sapiens, Harmonizome dataset Tahoe Therapeutics Tahoe 100M Perturbation Atlas

Ranolazine perturbation in NCI-H661 cell line (Tahoe Therapeutics)

Set type: drug perturbation
Association: gene-drug perturbation associations by differential expression of gene following drug perturbation
Measurement: gene expression by RNA-seq

Increased expression (100):
CDH10, ZEB2, UACA, POU2F1, ATP6V1A, ARL6IP1, TCEA1, STT3B, PGAP1, PABPC1, ECT2, U2SURP, NFIA, SLC38A2, PEG10, C1orf21, TARS1, HSPD1, KCTD16, H1-0, MB21D2, CDC73, TLK2, NAMPT, PRPF40A,
VAPA, USP15, ADAM9, ZNF217, RAD21, INTS13, UBAP2L, OGT, DHX9, SFRP4, XPR1, YES1, THBS1, PLEKHF2, SHROOM3, SEC63, LCA5, CENPE, RAD23B, PPM1B, ARF1, GRM1, RBM33, MATR3, RIGI,
NEK7, CLTC, MED13L, CNOT4, NPTN, RIMKLB, TCP1, SMG7, ZFAND3, ATF7IP, CERT1, SORBS2, COLEC11, RYBP, TMSB4X, G2E3, VGLL4, NELL2, TM7SF3, ZNF518A, PIAS2, MTMR3, LRRN3, HLTF, IFIH1,
FBXO11, LPGAT1, RBM27, DMXL1, NSD3, STAM, RPL4, METAP2, UBE2D3, RAB8B, CMSS1, PRPF8, TTK, WDR43, STARD3NL, GTF3A, CTNNBL1, TPX2, SUPT5H, TRPC4AP, IL6ST, PSMC6, CENATAC, AGPS, BUB1

Decreased expression (100):
TMSB10, VIM, GAPDH, PTMA, COL11A1, RPS8, RPS27A, RPS16, IMMP2L, FTL, HSPA5, RPL31, HSP90B1, TPT1, NTM, RPS12, RPLP1, TENM3, RPL37, RPS6, RPL5, RPL23, RPL37A, ENO1, LDHA,
RPL35A, WSB1, RPL26, HS3ST5, B2M, RPS25, PLPP1, COL5A2, RPS3, UPP1, KTN1, ANKRD33B, SRRM2, PGK1, RPL36A, RPS13, RAD51B, UBC, CSNK1A1, ACTG1, RPS27, ATP5F1B, CADM2, RBM25, GNAS,
EEF2, PHIP, CALR, RPL9, ROBO1, APOE, RPL30, RPL28, FNDC3B, RPS29, ISG15, HNRNPH1, MDK, ERBB4, RBMS3, COL3A1, HSPA9, CITED2, RPS19, RPL19, RPL36, DSTN, HCN1, ANKRD12, RPS24,
RPL12, DCAF7, ADGRV1, RPL11, ZSWIM6, ZC3HAV1, SMG1, BAZ1A, LRRC4C, RLF, UQCRB, FAF1, BBX, BRWD1, LOC102724023, NR2F1, CDH19, ADGRL2, BIRC6, SNX6, SRP14, SQSTM1, RPS17, POLR2A, ANXA2
